Organism: Homo sapiens
Source: Enrichr library LINCS L1000 Chem Pert
Set type: genes differentially expressed after treatment with a drug or compound
Resource: https://clue.io/

Up-regulated or higher (12):
- ACSBG1 (acyl-CoA synthetase bubblegum family member 1)
- ADCY9 (adenylate cyclase 9)
- ADH5 (alcohol dehydrogenase 5 (class III), chi polypeptide)
- APOE (apolipoprotein E)
- ATF7IP (activating transcription factor 7 interacting protein)
- DPT (dermatopontin)
- EIF5A (eukaryotic translation initiation factor 5A)
- FRMPD1 (FERM and PDZ domain containing 1)
- GPR161 (G protein-coupled receptor 161)
- HNRNPH2 (heterogeneous nuclear ribonucleoprotein H2)
- PROS1 (protein S)
- SPAG7 (sperm associated antigen 7)

Down-regulated or lower (20):
AKT1, APOE, AURKA, BTF3P11, C6orf62, CCL5, CCNC, CD86, CDKN1A, CDKN2D, COA1, COPZ2, GRID2, IMPDH1, MAPRE3, NHLRC2, PAK4, PPP1R13L, PRPF18, SPICE1

Set: CPC011 VCAP 24H-levofloxacin-10.0
